Organism: Mus musculus (genes given as human orthologs)
Source: Harmonizome dataset RummaGEO Gene Perturbation Signatures
Set type: gene perturbation
Association: gene-gene perturbation associations by differential expression of genes across RNA-seq samples from NCBI GEO
Measurement: gene expression by RNA-seq

Decreased expression (13):
LPCAT2, PSORS1C2, ADGRD1, CDS1, FIBIN, ESM1, PAH, LMNA, TPSG1, NET1, CDHR4, YTHDF2, UNC5B

Set: GSE104867_0_v_1_ythdf2_mouse
wt input seq nspcs strain c57bl/6 age e14.5 passage p1 wild type rip antibody none derived neural stem/progenitor cells vs ko input seq nspcs strain c57bl/6 age e14.5 passage p1 ythdf2 / rip antibody none derived neural stem/progenitor cells (RummaGEO, )
Study: GSE104867
Link: https://rummageo.com/term-search?q=GSE104867
